# A549 MK-0752 1ΜM 24H

Organism: Homo sapiens
Source: Enrichr library Sciplex Drug Perturbation Signatures 2025
Set type: genes differentially expressed after treatment with a drug or compound
Resource: https://jaspar.elixir.no/

Up-regulated or higher (500):
SCRN1, ZKSCAN1, SPTBN1, SMYD3, SETD2, MGME1, NUMA1, FBL, PTMS, NT5C3A, CBR1, B4GALT5, BTRC, ATP2C1, ZMYND11, ABCC1, H2AZ1, EIPR1, DIP2B, MYCBP2, SPIRE2, COP1, SETD7, FBXL4, VKORC1L1,
PDE3A, TAMM41, DENND4C, SEC23A, ITPK1, USP37, ANKRD26, CDC42BPB, MTFMT, GPR39, KATNBL1, NBDY, POLR1A, NIPBL, BLVRB, CSE1L, DIPK1A, MAP2K2, GSPT1, CRYBG3, MEGF9, TMEM116, PDIA6, EIF4G3, NFATC3,
ANKRD11, RHBDF2, MCM3, BCAR3, PNPLA8, MMAB, AP2B1, NHLRC2, KRI1, FAM117B, CDKL5, SRSF7, TRMT2B, KAT6A, NSD2, EPHX1, LCOR, AMOTL1, CYB5B, VDAC2, RTN3, ALCAM, INSR, TAF3, SF3A2,
MAP2K1, NOP58, FADS2, PLCE1, SPATA6L, AMBRA1, PDS5B, TLE1, YY1, NSD3, XRCC2, PCSK6, HSPH1, GALNT14, TCF12, P4HB, HNRNPU, FRS2, APRT, UNC93B1, FBXO17, ALDH3A1, TASOR2, MLEC, TEAD1,
UIMC1, CDYL, ACTN4, PBX1, DHDDS, KIF4A, NUDT5, RNF130, CELSR1, PSMB2, DNAJC5, MYOF, PDZD8, GGA1, IPO9, LRP1B, TMPO, CD99L2, CKAP2L, HGD, SLC41A2, ETFA, CPLX2, ANXA4, PRMT3,
RPLP0, AGFG1, EPB41L5, PCM1, S100A6, FARSB, MICU1, LMAN2, RPL38, CARS1, GNPDA1, ST3GAL3, TUFM, IWS1, PIR, SETBP1, ACAP2, UGDH, DCAF6, NCOA3, RBPMS, CAPZB, SSH2, SEPHS2, LARGE1,
BCL2L1, RPLP1, RPS20, RBFOX2, NHERF1, FGD6, AP2M1, AOPEP, PHAX, FRMD3, LDHB, ERICH1, CLIC4, NEO1, PCLO, FLNB, CDC42EP4, GLO1, CAMK2D, CEP128, THADA, ANXA2, LAMA5, ANAPC11, SDC1,
CPEB4, REPS1, SEC62, CHD8, CDK13, GBA2, UBE2H, CCT3, TANGO6, GSTP1, RAD51B, ANXA11, TBC1D17, SPIDR, RPS5, PSMD8, DSPP, SLC35F3, ASAP1, ALDH1A1, DAPK1, TACC3, PCBP2, ENOX2, PCGF5,
GAPDH, LPP, IQSEC2, SAMD12, SUMF2, CARMIL1, NCAPD2, BASP1, PTPN21, PAFAH1B1, GABRB3, UBB, MAP2K5, NRIP1, KRT8, MRPS35, RPGRIP1L, WDR27, TPX2, NCAPG2, NTRK3, PPP3CA, ANKS1B, CTNNA3, SPOP,
BANP, TBC1D9B, PTGS2, LMNA, TTF2, ZNF292, MAD1L1, MASTL, RNF43, TXNRD1, AKR1C1, THOC2, ELMOD3, DIS3L2, EPB41, LATS2, NAP1L1, RNASE12, ZNRF3, DNAH14, CALCOCO2, CHTOP, LUC7L3, SCAMP3, POLR2I,
GCLM, LASP1, S100A10, GTF3C2, OSBPL9, CDT1, SCAP, LRBA, NAA25, MAPKAP1, KIAA0232, HDAC1, AHCY, SUPT5H, PSMD4, PRKCI, TRMT112, BAZ1B, EIF3M, CPSF2, FOXM1, RASEF, SKA2, IMMT, LRRFIP1,
WAPL, SIK3, ADCY9, NUSAP1, PFN1, CHST11, EIF4G1, AFG2A, DGKD, INO80D, GLS2, DNPEP, LTBP4, AK1, KMT2A, COA1, RPL23, XPO6, CHCHD3, HSDL2, HECW1, RPS3, AHCTF1, API5, RAB10,
TPI1, ATP5F1E, VIRMA, SRPK1, MGST1, ANAPC5, EXOC4, HIVEP1, TMTC2, CNIH1, CEMIP2, HSPD1, IQGAP1, CUL2, USP48, CREM, ITPA, MED13L, SMG9, KIF2A, CYRIB, XRCC5, MRTFB, UBR4, MTA3,
SASH1, GPHRA, SYNE2, MMS19, SUZ12, TUBB, LMTK2, ATP11A, PTPN4, BBX, METTL6, PIAS1, INVS, MAST2, UVRAG, GNB1, NCLN, FAM193A, STK32B, SETD3, STRN3, MARCKS, EPN1, LPIN1, RAB11FIP1,
DDX54, CCND3, TNS3, ANXA1, TET3, PLPP2, RACK1, HSP90AA1, MLLT10, CNPY3, TNFRSF10A, KLHDC4, SRGAP2, RBM28, NRSN2, CERT1, SLC3A2, CENPE, KPNB1, RBL1, CENPF, NR3C1, FTO, NMRAL1, CMC1,
GART, CSNK1G2, MAP2K6, CNTRL, BICD1, DOCK1, BMP2K, KIF13B, SGMS1, TAPBP, HCFC1, MARK2, CCDC93, MPHOSPH9, DNHD1, ARL4C, CMTM4, INTS3, MST1R, H2AX, UBASH3B, TBC1D4, NFE2L2, NAT8, CEBPZ,
ANKRD17, LARP4B, UNC13B, FUT8, ABCC4, ANKLE2, NUDCD1, PRRC2C, JUP, RFX7, CLEC16A, KPNA2, GCLC, CARHSP1, KRT18, GPX2, TOP2A, AAK1, RPL13A, ATRX, CCDC88A, CLIP1, EZH1, SLC44A1, TAC4,
MSI2, ATRN, BAZ2B, SIPA1L3, MSH3, DNMBP, NEDD4L, MPZL1, ACOD1, EXOC7, TKT, MYO5C, MESD, CNTN1, MFSD6, PHGDH, CAND1, ABCC2, MAN1A2, NVL, PTPRJ, BLTP3B, NAA15, TRIP11, ZNF609,
EMC10, RNASEK, MCM8, CEP104, WWTR1, SFXN1, GSR, SLC25A2, AKR1B10, PKM, VTI1A, SH3PXD2A, TBC1D5, RSU1, USP3, MAVS, SFSWAP, MTBP, MYO1B, STX8, ACACA, AP2A2, SIRT2, TM7SF3, ANAPC7,
S100A4, ULK2, ASXL1, PIF1, ZNF487, INTS6, ZEB1, SLC9A7, TALDO1, TMCC1, KMT2C, LDHA, GLB1, CYP4F3, INTS7, MRPS5, EXOSC1, TLK1, IGSF11, DIAPH2, TPR, SSBP2, PSME3IP1, ADGRE5, CS

Down-regulated or lower (500):
KLHL24, FNDC3B, ITFG1, TFPI, TMSB10, TRPM7, PLEKHA7, TNPO1, NRP1, EIF3A, SPPL2A, RBM20, NBAS, ELOF1, RBM6, RPN2, SOAT1, KRT7, TOPBP1, CCNJL, LRMDA, SPAG9, PABPC1, CP, FLVCR1,
MKI67, CRADD, SEC23IP, CBFB, TMEM65, SECISBP2, NF1, GOLGB1, CALU, PBRM1, NRDE2, PIP5K1A, TM9SF3, DHX8, IBTK, STAT5B, CTCF, PCDH9, GOLM1, RPS9, TANC1, ITGAV, ICE2, USP15, SLX4IP,
FTH1, NLGN4Y, RPS6, CD109, RPL30, HOOK3, SEC13, FKBP10, GSK3B, TOP6BL, VCL, CCNI, TC2N, HERC4, UBE2K, ANK3, RCC1L, FOXK1, PPP1R9A, SHTN1, PRKD2, RPH3AL, SPATA7, CALR, CTSD,
MYO9B, SIN3A, SESTD1, ERBIN, TRAPPC9, TP63, HNRNPC, RHOF, TBX18, DDX52, PPP4R3B, RPL23A, YWHAG, GIGYF2, EXOC2, SLC25A1, TMEM245, RAB1A, GRID1, CAPNS1, KMT5B, ITFG2, ZNF532, MLPH, CD46,
PHLPP1, SHANK2, TCF7L2, LAMB1, PSD3, ZFP36L1, PDIA4, SCMH1, LDLRAD4, BMPR1B, ZSWIM6, TAF15, FTL, SLC35D4, RDX, ELMO1, MGLL, PRKCSH, VPS13C, SF3B1, CEP192, EBF1, KRT81, AKAP9, PAFAH1B2,
NFE2L1, PMEPA1, PCYOX1, NCEH1, KTN1, SSR1, DYM, PLCB1, NFAT5, RBM5, RBM39, HM13, RPN1, PCED1B, TENT2, MAPK1IP1L, ITSN2, MARK3, PLCB4, SETD5, MTCL1, MUSK, EPS8, AHNAK, ANAPC16,
CNNM2, TMOD3, ABR, MORF4L1, VMP1, VPS35, NRG1, EMC3, RGS20, DNMT3A, FILIP1, FAM177A1, FOSL1, PWP1, SPATS2, PRKCA, GALNT1, AKAP13, SH3KBP1, ZMYM2, LTBR, MUC5AC, PATJ, CD55, GPHN,
GPCPD1, SRP54, MACROH2A1, PIGF, DCAF1, ARHGAP24, ARFGEF1, SUSD1, ABCC3, EVA1C, LRIF1, TASP1, TCP11L1, TBC1D8, SLC4A7, OGA, PKN1, LONP2, JMJD1C, FANCL, RAB3GAP2, PACS1, CAMKMT, ZNF207, RSL24D1,
TNFRSF10B, FLNA, ARFGEF2, LRRK1, KEAP1, BICC1, ZNF3, CRIM1, STK24, METTL16, HSP90B1, TNRC6B, FN1, ATAD5, RAB2A, IGFBP3, YAP1, DNAAF9, POTEF, BPTF, GATAD2B, CLPTM1, UBE2Q2, TPM1, FSTL4,
SLC25A43, MBNL1, FOXK2, VIM, ATG7, SCD, YWHAZ, CCDC91, CMIP, DAD1, SNRPD2, MTUS1, PDE7B, PROS1, PAN3, SENP6, KIF21A, UTRN, LPCAT3, IGF2BP3, PIK3C2A, FCHO2, QTMAN, ZNF280D, USP9X,
IGBP1, SVIL, CACNA1D, PTPN12, NR1D2, KCNN4, TULP4, PLD5, PTPRK, AXL, ROBO1, ARHGAP12, DSCAM, XIAP, GOLIM4, FAM107B, SERINC5, TMED3, RHOBTB1, ARHGEF28, EHBP1, CLTC, AKAP10, RORA, PKN2,
NFIA, ABTB2, TFPI2, PGK1, RICTOR, CEP170, SPG11, SLTM, KMT2E, CCT4, PTPRA, R3HDM1, TMBIM6, PLAA, EIF2AK2, RPL19, SFTPA2, RSRC1, EIF3H, KDELR1, DHX37, PPP6R2, UBE3C, SHLD2, LIMD1,
LAMC1, PLEC, IPO7, CCND1, SYAP1, ESYT2, LARP4, BMERB1, SERPINE1, RDH11, RHEB, URI1, ARIH2, SRBD1, AHI1, CHFR, NUMB, KIF16B, GFPT1, RPS11, TTC28, PICALM, ZCCHC7, TRIP12, NFIB,
FNBP4, TMEM87A, PUM3, PDIA5, MED13, OSBPL10, ZFHX3, ARHGEF3, TPD52, BRAF, ACACB, GPATCH8, HNRNPH1, CNTNAP3B, COPA, AHCYL2, BHLHE40, TP53, SMAD3, SEC24A, RASAL2, CYP20A1, MYO10, AVL9, SPTLC2,
UBE2I, GBE1, RNF149, UBE2M, BAZ1A, PDXDC1, PDE7A, FANCC, RPS2, STXBP4, SNAP25, NCOR1, ZSWIM5, GALNT10, AFF4, PDE8A, RANBP17, ASPM, CAMK1D, ARHGAP26, AFTPH, DAND5, HDAC8, NCOR2, MAP3K14,
BZW2, BLTP1, DTNBP1, PGRMC1, MED15, OSBPL8, PAPPA, MRPL13, ARHGAP17, GRN, GNA12, KIF13A, THSD4, DOCK4, RNF145, TPM2, ARSD, UBXN4, KDM3B, WDR12, SMAD2, LCLAT1, WWOX, RIN3, IQCB1,
TRIO, NBEA, TGFBR3, DIAPH3, FNDC3A, YWHAE, LPGAT1, NRDC, FBXO42, RAI14, ECPAS, YEATS2, TJP1, PLOD2, CA12, SMC5, FGG, GRAMD1B, HLCS, ATXN10, SLC25A37, ATP6V0A1, FSD1L, BIRC6, SYBU,
HSPA9, SYNRG, SEPTIN6, MYH10, UBE2E1, HIPK2, ERC2, THSD7A, MPG, UBAP2, ITGB1, S100PBP, PTGES3, IL13RA1, RAPH1, LRP10, MTHFD1L, ABI2, ECE1, USP24, ACBD3, UBE2R2, FBXL20, MACROD2, HNF1A,
CHD1, MCU, MYLK, SMG6, PGAP1, EFNA5, ARF4, ACVR1, HDLBP, MAPK8, SLC7A11, HOMER2, DOCK5, CDC42BPA, LLGL2, CHPT1, UBR5, PDPR, TAOK1, MFF, RPL37, IREB2, CLASP2, ACTN1, TM4SF1,
RNF213, PTPRG, LANCL1, RPS29, RAB31, BAIAP2L1, HIP1, ITGA3, IGFBP4, ILRUN, GOSR1, APP, ZNF146, NHP2, PDXK, DAG1, SLC35F5, EXOC6B, BABAM2, SNAPC3, ZBTB20, UNK, ERC1, PPTC7, AGAP1
